Gene list: Zfp57 Embryonic stem cells Knockout GSE77441
Species: Mus musculus
Database: Enrichr library RNA-Seq Disease Gene and Drug Signatures from GEO
Study: GSE77441
Set type: genes differentially expressed between conditions of a GEO RNA-seq study
Resource: http://www.ncbi.nlm.nih.gov/geo/

Up-regulated or higher (499):
Rpl23a-ps3, Rpl23a, Aldh2, Msh2, Glud1, Rps4l, Rcc1, Rpl29, Ccna2, Mcm6, Smu1, Fkbp5, Ppid, H2bc6, Ccdc107, Atxn10, Mdh2, Kars1, Ppp1r10, Nhp2, Hnrnpm, Ddb1, Rpl10, Impdh2, Cacybp, Upp1,
Srsf1, Ptbp1, H3c6, Mcm7, Spry4, Snrpa1, Eif2s1, Cox6c, Uqcrc2, Aldoa, Fubp1, Morc1, Ak4, Hjurp, Rps24, Ddx1, Abce1, Khdc3, Ywhag, Cct5, Psma7, Atp5f1d, Naca, Uba1, Rarg,
Trap1, Pdia3, F2rl1, Ipo5, Ahcyl, Nsun2, Peg3, Cse1l, Stmn2, Phb1, Nopchap1, Metap2, Rps6-ps4, Rps27l, Tpi1, Hmgn1, Ccne1, Snrpa, Sms, Eif5a, Hspa4, Ahsa1, Ran, Ldha, Pgk1,
Rps29, Calm3, Cct4, Atp5mg, Sparc, Polr2e, Gpx4, Clns1a, Paics, Rplp1, Cct8, Lrp2, Rps13-ps1, Rpl39l, Vars1, Psmd2, Flna, Tuba1a, Rpl19, Tkt, Ywhaz, Actn4, Flnb, Cdyl2, Cpsf3,
Gldc, Rps21, Fkbp8, Stoml2, Slc25a5, Blmh, Cmah, H2bc22, Ppp1cc, Etv5, Gm10275, Nme2, Prelid1, Rtcb, Smarca5, Eif3e, Gm5641, Ybx1, Erhrt-ps, Rpl4, Psma6, Cct7, Isyna1, Rpl36a, Tcp1,
Ppia, Cdv3, Eif3d, Rps10, Ddx21, Mcm4, Erf, Gabarapl2, Atp5mc1, Dnajc8, Rps17, AC152063, Eed, Sae1, Eif3b, Tmem64, Pabpc1, Psmd4, Uqcr11, Vamp3, Eif2s2, Gart, Nabp1, Sf3b3, Ranbp1,
Idh1, Tle5, H2bc7, Pdap1, Gm4204, Sumo2, Fem1b, Lamb1, Psmc4, Dut, Sumo3, Parp1, Prdx6, Churc1, Snrpd2, Kdm2b, Setx, Cox7c, Pdia6, Dhcr24, Eif3k, Eif2s3x, Chchd2, Anxa11, H2bc12,
Nme1, Eef1d, Ahnak, Tuba1b, Psmb6, Rps4x, Hspd1, Impact, H1f1, Pdk1, Gm13461, Ptma, Uchl5, Mcm3, Kpnb1, Ehmt2, Hspe1, Rps12-ps3, Ruvbl2, Psme4, Psmd12, L1td1, H2az1, Dnajb6, Mybbp1a,
Dppa5a, Cdc37, Eno1, Raly, Uba2, Akr1a1, Prpf31, Gm8355, Rbm14, Uqcrc1, Scd2, Sod1, Fabp3, Atp5pb, Rplp0, GM13225, Taldo1, Eif4a-ps4, Atp5f1b, Rbbp7, Chd4, Tjp2, Gpi1, Dnmt3b, Atp1a1,
Cad, Atp5f1c, Myl6, Dnmt3a, Adh5, Mdh1, Mrfap1, Amotl2, Set, Arl6ip1, Psma2, Rps6ka1, Ppm1g, Dctpp1, Eif4h, Cdc34, Ttn, Icam1, Atic, Fkbp3, Hmga1, Cnn3, H1f2, Bex3, Hspa5,
Nap1l1, Ezr, Eif3h, Pcna, Rpl7a, Dnmt3l, Mkrn1, Fkbp1a, Hsp90b1, Pkm, Aldh7a1, mt-Nd2, Clta, Pgk1-rs7, Atp5po, Qars1, Tubb2b, Atp6-ps, Rps25, Eif4e, Gm7536, Btf3, Utf1, Lifr, Rpl39,
Fblim1, Mrpl15, Aco2, Ncoa4-ps, Lap3, Eif2d, Gapdh, Gm9531, G430049J08Rik, Rpl7, Ddx39a, Mif, Rpl15, Khdrbs1, Xpo1, Tomm70a, Actg1, Pebp1, Umps, Rps14, Sf1, Slc25a3, Eef1a1, Pa2g4, Uqcrq,
Nudc, Ahcy, Cct2, Calcoco2, Rpa1, H2bc8, Hat1, Mthfd1, Eif3j2, Qdpr, Cyb5b, Hdgf, Pabpc4, Ung, Hnrnpk, Myo10, Fth1, Rps3a2, H4c17, H3f3b, Odc1, H2bc11, Vim, Snrpd3, Cfl1,
Eif2b5, Thop1, Rpl27-ps3, Txn1, Wdr1, Rpl13, Psmb3, Cd59b, St13, Gnai2, Hnrnpu, Manba, H4c1, Rpl11, Rpl37a, Cct3, Gm38393, Cndp2, Ipo7, Pfkp, Eif4g1, Psmb7, Rpl10a, Rrm1, Hdlbp,
Stip1, Rbm3, H4c12, Snf8, Gdi2, Prdx2, Canx, H2ac19, Mest, Slc2a1, Nucleolin, Etv4, Gspt1, Akap12, Prmt1, Psat1, Pfn1, Atp5f1a, Calm1, Ube2s, Cbx3, Lasp1, Paip2, Tpm3, Psma1,
Usp9x, Srm, Hspb1, Hcfc1, Anapc5, H2bc3, Ssrp1, Gmps, P4hb, Lyar, Igf2bp1, Rpl27a, Ubtf, Rplp2, Prdx1, Gcsh, Vcp, Ppa1, Adarb2, Psmd3, mt-Nd1, Rpl8, Uhrf1, Tmem72, Hsp90ab1,
Gapdh-ps16, Tnpo1, Fxr1, Arhgdia, Rpl3-ps1, Zfp462, Slc25a4, Lmnb1, Park7, Snrpb, Ywhae, Akr1b1, Bex1, Ewsr1, Eftud2, Bzw2, Eef1g, Marcksl1, Rpl6, Actb, H4c4, Cfdp1, Acly, Hspa8, Ccnd3,
Acaca, Snrpn, Fasn, Aqp3, Fkbp4, Samm50, Slbp, Eif6, Anxa6, Bend4, Tpk1, H4c8, Rpl41, C1qbp, Mt1, Rhox5, Lrrc59, Pfkl, Ckb, Snx5, Fn1, Map4, Hnrnpl, Eif3i, Rps2-ps10,
Ak2, Eif4a3, Rps9, Rhoa, Ola1, Smarca4, Nolc1, Psma4, Rpl36, Abcf1, H4c3, Rragd, Ywhaq, Gm4735, Psmd1, Api5, Vdac1, Gm14150, Rps13, Npm1, Zfp532, Tubb5, Dusp9, Sall4, GM11518,
Gm8730, Nid2, Hells, Gm4149, H3c2, Got2, Ddx18, Psmb4, Rif1, Clic4, Pgam1, Slc3a2, Ppp1ca, Slc38a4, Atp5mc3, Prps1, Peg10, Baz1b, Fscn1, Eno1b, Gm10110, Alpl, Hmga1b

Down-regulated or lower (497):
Brd4, Cox4i1, Zfp704, Slc7a3, Eef1b2, Polr2a, Ppp6r3, Tsc22d1, Sall1, Xpot, Cecr2, Sox2, Gm13340, Ddx46, Ubr4, Ppp1r15b, Caprin1, Tor1aip2, Slc38a1, Gdf3, Npc2, Psap, Ogt, Trim44, Rpl34,
Lamc1, Tax1bp1, Fnip1, Eprs1, Brwd1, Hnrnpa0, Rabggta, Ythdc1, Tgif1, Zfp292, Prpf38b, mt-Nd5, Bicral, Gpbp1l1, Slc23a2, Rps3a1, Ptch1, Mthfd2, Ptp4a1, Hap1, Lars1, M6pr, Wasl, Tpr, Asns,
Capza2, Grb10, Gm15500, Niban1, Slc7a1, Sec16a, Zfp936, Zbed6, Zfp518b, Sulf2, Vps13b, Cenpf, Eif4g3, Eif5, Rbm26, Hsp90aa1, Supt16, Pcf11, Pnn, Cryzl1, Gm11353, Chchd10, Gm42669, Zmym2, Nrdc,
Ppp4r3b, Son, Tpp1, Nid1, Eif1, Mat2a, Srsf5, Ddx3x, Spen, Mga, Akap9, Ganab, Ddx5, Laptm5, Ktn1, Rpl32, Sptan1, Macf1, Sars1, Rps19, Creb1, Prrc2c, Bclaf1, Nynrin, Bclaf3,
Aspm, Cab39, Rps6, Rps7, Luc7l3, Atp13a3, Rsrp1, Ero1a, Naa30, Rps27a, Rcc2, Acin1, Rpsa, Slc39a14, Ghitm, Apex1, Prrc2a, Kdm5b, Chd2, Pkd2, Golgb1, Ppp2r5a, Dbf4, Xpo4, Huwe1,
Pck2, Gm28437, Uba52, Phc1, Baz2a, Setd5, Mtpn, Gm42927, Rps28, Agap1, Kansl1, Nucks1, Odf2, Trp53inp1, Atp6v0d1, Bax, Gclm, Lamc2, Vasp, Gm15501, GM10800, Smc4, Wdr26, Cd9, Rpl12,
Rps27, Sfrp1, Yme1l1, Mme, Rc3h2, Atxn2l, mt-Co3, Ccnl2, Rps18, Dync1h1, Tra2b, Exoc4, Srsf2, Gmfb, Trim24, Grn, Zwint, Rpl5, Aff4, Sod2, Tmtc3, Usp24, Tnks, Klf4, Trh,
mt-Nd4, Zfas1, Smarcad1, Etnk1, Kdm5a, Trpm7, Ube2d3, Rev1, Mphosph8, Alms1, Akap8, Rbm25, Kdm3b, Hmmr, Resf1, Rpl22l1, Ahctf1, Luc7l2, Nktr, Gm29216, Sgk1, Gtf2h1, Ctsa, Fndc3a, Tnrc6a,
Strn3, Fgf4, Ubb, Morf4l1, Rps2-ps6, Wnk1, Rbpj, Mbnl2, Kat6b, Tpt1-ps3, Rcbtb1, Ldhb, Srrm2, Rps2, Nop58, Gm28661, Slc2a3, Cnbp, Nanog, Pprc1, Ddx17, Rps16, Med1, Slc25a36, Alg13,
Prrc2b, Papola, Csde1, Rpl18a, Nbeal1, Rps8, Copg1, Eif1a, Ubn2, Gnl3l, Eif4g2, Ptcd3, Gli1, Map1b, Wdr5, H2-M5, Csnk1a1, Rpl30, Zfp979, Cdc73, Lrp6, Trim35, Gm15459, Usp48, Hk2,
Stmn1, Dcp2, Bcat1, Leng8, Mdm4, Brd8, Dmtf1, Mapk1ip1l, Kdm3a, G3bp2, Bzw1, Usp7, Gnas, Supt20, Rlf, Fzd5, Ajuba, Morf4l2, Thrap3, C2cd5, Hrk, Ipmk, mt-Co1, Fryl, Pml,
Kmt2c, Zc3h11a, Raf1, Rbm4b, Rab7, Usp11, Senp3, Rsf1, Rnf2, Rpl28, Kmt2a, Slc20a1, Tmpo, Phf10, Vps50, Ccnt2, Ftl1, Glul, Dst, Cdc5l, Gna13, Spp1, Sde2, Rbm39, Tpt1,
Pcbp2, Ftl1-ps1, Tm9sf2, Epha2, Atp6v1b2, Atf6, Dhx9, Zfp57, Cth, Bach1, Trp53, Ddx6, Cnot1, Copa, Frrs1, Polr1a, Zc3h13, Nup205, Zfp638, Gars1, Ccar1, Ncor1, Rpl23, Nfe2l1, Tnpo3,
Ncapd2, Eif3a, Brd2, Adam23, Golga4, Ppp4r2, Rps23-ps1, Aars1, Rpl3, Jade1, Zc3hav1, Pi4ka, Rictor, Txnip, Erc1, Rps15a, Pnisr, Washc2, Sft2d2, Srrm1, Hexa, Eif3c, Rybp, Dkc1, Pip4p1,
Gaa, Tiparp, Arhgef2, Uba3, Tfcp2l1, Zbtb44, Med13l, Gm45038, Plekha1, Cars1, Rpl37rt, Rpl26, Mycbp2, Atp11a, mt-Atp6, Rps5, Gabbr1, Glce, Zfp42, Ddit4, Mcm5, Kif5b, Edem3, Snrnp200, Smc1a,
Hnrnpf, Mad2l1, Pou5f1, Calu, Jam2, Asxl2, Hnrnpa1, Hnrnpr, Pias2, Egr1, Mob4, Nop56, Rest, Fat1, Mtf2, Sacs, Dlgap5, Hibadh, Wtap, Ash2l, Mapt, Clk1, Aebp2, Lrrc58, Smg7,
Cd81, Birc6, Chd6, Trim71, Dido1, Slc38a2, Ankrd11, Ly75, Iws1, Pros1, Gm28439, Zdbf2, Tra2a, Hnrnpa2b1, Mafg, Ankrd10, Dmxl1, BC005537, Ergic2, Agfg1, Taf7, Yes1, Pum1, GM10718, Atf4,
Enah, Tasor, Ranbp2, Rnf4, Lamp1, Btaf1, Eef2, Setd2, Gm4076, Rbm4, Hspa9, Gm11407, Iars1, Igf2r, Zfp217, Cobl, Eif4a2, Cbx7, Nup62, Srsf6, Naa40, Sinhcaf, Gys1, Nipbl, Gm17131,
Srsf7, Trip12, Pafah1b1, Hspg2, Eda2r, Nr0b1, Mid1, Foxo3, Renbp, Rbbp5, Esrrb, Rack1, Chd8, Tet2, Trim28, Cltc, Kmt2b, Fus, Rmnd5a, Ubqln4, Nars1, Kpna2, Arfgef1, Mbtd1, Mob1a,
Tmem39a, Pikfyve, Klf3, Fbrsl1, mt-Cytb, Klf9, Rnf17, Hnrnph1, Ubc, Esco2, Aldh18a1, mt-Nd6, Gm13341, Pnpla8, Crebbp, Ano9, Nr2c2, Khdc4, Nop14, Gm42785, Tet1, R3hdm1
